# SCH 900776

Organism: Homo sapiens
Source: PTMsigDB
Category: sites that change under a drug in P100 assays

Proteins with sites that go up (64):
- ABLIM1 (actin binding LIM protein 1): S367 up
- ACIN1 (apoptotic chromatin condensation inducer 1): S561 up
- AFAP1L1 (actin filament associated protein 1 like 1): S745 up
- AJUBA (ajuba LIM protein): S263 up
- ALS2 (alsin Rho guanine nucleotide exchange factor ALS2): S1335 up
- ANLN (anillin, actin binding protein): S323 up
- ATF2 (activating transcription factor 2): S90 up
- BAZ1B (bromodomain adjacent to zinc finger domain 1B): S947 up
- BIN1 (bridging integrator 1): S331 up
- CAP1 (cyclase associated actin cytoskeleton regulatory protein 1): S308 up
- CBS (cystathionine beta-synthase): S199 up
- CRACDL (CRACD like): T837 up
- CTNNB1 (catenin beta 1): S552 up
- DDX46 (DEAD-box helicase 46): S804 up
- DNTTIP1 (deoxynucleotidyltransferase terminal interacting protein 1): S161 up
- DOCK7 (dedicator of cytokinesis 7): S30 up; S1421 up
- EIF4G1 (eukaryotic translation initiation factor 4 gamma 1): S1185 up
- HNRNPU (heterogeneous nuclear ribonucleoprotein U): S26 up
- HOMEZ (homeobox and leucine zipper encoding): T451 up
- HUWE1 (HECT, UBA and WWE domain containing E3 ubiquitin protein ligase 1): S1084 up
- IBTK (inhibitor of Bruton tyrosine kinase): S1045 up
- INF2 (inverted formin 2): S359 up
- KHDRBS1 (KH RNA binding domain containing, signal transduction associated 1): S20 up
- KIAA1217 (KIAA1217): S357 up
- KIFC3 (kinesin family member C3): S817 up
- KLC4 (kinesin light chain 4): S554 up
- LMNA (lamin A/C): S277 up
- MAP1B (microtubule associated protein 1B): T2034 up
- MATR3 (matrin 3): S188 up
- MED1 (mediator complex subunit 1): T1051 up
- MISP (mitotic spindle positioning): S394 up
- MLLT1 (MLLT1 super elongation complex subunit): S292 up
- MTFR1L (mitochondrial fission regulator 1 like): S238 up
- MVB12A (multivesicular body subunit 12A): S202 up
- MYO9B (myosin IXB): S1323 up; T1346 up
- NCBP1 (nuclear cap binding protein subunit 1): S22 up
- NHSL1 (NHS like 1): S328 up
- NUMA1 (nuclear mitotic apparatus protein 1): S1225 up
- NUP107 (nucleoporin 107): S86 up
- PDE8A (phosphodiesterase 8A): S457 up
- PDLIM7 (PDZ and LIM domain 7): T251 up
- POLR1G (RNA polymerase I subunit G): S172 up
- PPP1R1B (protein phosphatase 1 regulatory inhibitor subunit 1B): S45 up
- PRKCA (protein kinase C alpha): S226 up
- PSMC1 (proteasome 26S subunit, ATPase 1): T53 up
- PTGES3 (prostaglandin E synthase 3): S113 up
- RPLP1 (ribosomal protein lateral stalk subunit P1): S101 up
- RPLP2 (ribosomal protein lateral stalk subunit P2): S102 up
- RPS3 (ribosomal protein S3): T220 up
- RSL1D1 (ribosomal L1 domain containing 1): S361 up
- SF3B1 (splicing factor 3b subunit 1): T326 up
- SMARCA2 (SWI/SNF related BAF chromatin remodeling complex subunit ATPase 2): S1377 up
- SMARCA5 (SNF2 related chromatin remodeling ATPase 5): S116 up
- SPAG1 (sperm associated antigen 1): S418 up
- SRGAP2 (SLIT-ROBO Rho GTPase activating protein 2): S916 up
- SUGP1 (SURP and G-patch domain containing 1): S485 up
- TBC1D22A (TBC1 domain family member 22A): T51 up
- THRAP3 (thyroid hormone receptor associated protein 3): S408 up
- TP53BP1 (tumor protein p53 binding protein 1): S500 up
- TRIM28 (tripartite motif containing 28): S501 up
- ZC3H18 (zinc finger CCCH-type containing 18): S868 up
- ZNF185 (zinc finger protein 185 with LIM domain): S465 up
- ZNF638 (zinc finger protein 638): T1851 up
- ZNF740 (zinc finger protein 740): S44 up

Proteins with sites that go down (113):
- SLC4A7 (solute carrier family 4 member 7): S242 down
- AFF4 (ALF transcription elongation factor 4): S836 down; S814 down
- SLC4A1AP (solute carrier family 4 member 1 adaptor protein): S82 down
- IQGAP3 (IQ motif containing GTPase activating protein 3): S1424 down
- PABIR2 (PABIR family member 2): S119 down
- BAD (BCL2 associated agonist of cell death): S99 down
- PA2G4 (proliferation-associated 2G4): S2 down
- MCM2 (minichromosome maintenance complex component 2): S13 down
- RPS6 (ribosomal protein S6): S236 down
- RRM2 (ribonucleotide reductase regulatory subunit M2): S20 down
- PUM1 (pumilio RNA binding family member 1): S209 down
- PDCD11 (programmed cell death 11): S926 down
- PI4KB (phosphatidylinositol 4-kinase beta): S428 down
- S100A11 (S100 calcium binding protein A11): S5 down
- JPT1 (Jupiter microtubule associated homolog 1): S87 down
- MPRIP (myosin phosphatase Rho interacting protein): S993 down
- A2A3N6: S405 down
- AKT1S1 (AKT1 substrate 1): T246 down
- PPP1R13L (protein phosphatase 1 regulatory subunit 13 like): S158 down
- ZC3HC1 (zinc finger C3HC-type containing 1): S344 down
- PPHLN1 (periphilin 1): S73 down
- BUB1B (BUB1 mitotic checkpoint serine/threonine kinase B): S670 down
- NCOA5 (nuclear receptor coactivator 5): S126 down
- RTKN (rhotekin): S106 down
- ACLY (ATP citrate lyase): S455 down
- HNRNPM (heterogeneous nuclear ribonucleoprotein M): S575 down
- PRKAR2A (protein kinase cAMP-dependent type II regulatory subunit alpha): S78 down; S80 down
- CRTC1 (CREB regulated transcription coactivator 1): S113 down
- H1-4 (H1.4 linker histone, cluster member): T18 down
- PKM (pyruvate kinase M1/2): S37 down
- NUP160 (nucleoporin 160): S1157 down
- FOXK1 (forkhead box K1): S445 down
- PARVA (parvin alpha): S8 down
- ZC2HC1A (zinc finger C2HC-type containing 1A): S292 down
- RIPK2 (receptor interacting serine/threonine kinase 2): S393 down
- CSNK1D (casein kinase 1 delta): S331 down
- ATAD2 (ATPase family AAA domain containing 2): S41 down
- API5 (apoptosis inhibitor 5): S464 down
- MLF2 (myeloid leukemia factor 2): S238 down
- TNIK (TRAF2 and NCK interacting kinase): S707 down; S769 down
- TMPO (thymopoietin): T208 down
- NAP1L4 (nucleosome assembly protein 1 like 4): S12 down
- MYC (MYC proto-oncogene, bHLH transcription factor): S62 down
- A6NKF1: S402 down
- NUCLEOLIN (nucleolin multifunctional protein): T121 down; T76 down
- NOLC1 (nucleolar and coiled-body phosphoprotein 1): S698 down
- PHACTR4 (phosphatase and actin regulator 4): S628 down
- ABL1 (ABL proto-oncogene 1, non-receptor tyrosine kinase): S718 down
- AKAP1 (A-kinase anchoring protein 1): S151 down
- FAM110B (family with sequence similarity 110 member B): S301 down
- MARCKSL1 (MARCKS like 1): S93 down
- SVIL (supervillin): S707 down
- ADD3 (adducin 3): S681 down
- MDC1 (mediator of DNA damage checkpoint 1): S168 down
- TRA2B (transformer 2 beta homolog): S97 down
- RBL1 (RB transcriptional corepressor like 1): T332 down
- PIP5K1A (phosphatidylinositol-4-phosphate 5-kinase type 1 alpha): S458 down
- TERF2 (telomeric repeat binding factor 2): S365 down
- NELFB (negative elongation factor complex member B): S557 down
- BRSK1 (BR serine/threonine kinase 1): S563 down
- DSTN (destrin, actin depolymerizing factor): S3 down
- RPRD1B (regulation of nuclear pre-mRNA domain containing 1B): S134 down
- FNBP1L (formin binding protein 1 like): S295 down
- NCAM1 (neural cell adhesion molecule 1): S784 down
- ARHGEF12 (Rho guanine nucleotide exchange factor 12): S1288 down
- ZC3H11A (zinc finger CCCH-type containing 11A): T321 down
- EIF4EBP1 (eukaryotic translation initiation factor 4E binding protein 1): S65 down
- PWP1 (PWP1 homolog, endonuclein): S50 down
- TPM3 (tropomyosin 3): S284 down
- SH3GL1 (SH3 domain containing GRB2 like 1, endophilin A2): S288 down
- ABCF1 (ATP binding cassette subfamily F member 1): S166 down
- IRS1 (insulin receptor substrate 1): S3 down
- CCDC88A (coiled-coil and HOOK domain protein 88A): S1702 down
- URI1 (URI1 prefoldin like chaperone): S372 down
- ASAP2 (ArfGAP with SH3 domain, ankyrin repeat and PH domain 2): S822 down
- TSC2 (TSC complex subunit 2): S939 down; S939 down
- PRRC2C (proline rich coiled-coil 2C): S878 down
- DBNL (drebrin like): S269 down
- BRSK2 (BR serine/threonine kinase 2): S489 down
- HACD3 (3-hydroxyacyl-CoA dehydratase 3): S114 down
- O15320: S635 down
- PABIR1 (PP2A Aalpha (PPP2R1A) and B55A (PPP2R2A) interacting phosphatase regulator 1): S147 down
- PRRC2A (proline rich coiled-coil 2A): S1147 down
- CDK1 (cyclin dependent kinase 1): Y15 down
- DSP (desmoplakin): S2821 down
- CDK12 (cyclin dependent kinase 12): S685 down
- EIF5B (eukaryotic translation initiation factor 5B): S164 down
- KCTD3 (potassium channel tetramerization domain containing 3): S711 down
- DES (desmin): S28 down
- LDB1 (LIM domain binding 1): S302 down
- GPS1 (G protein pathway suppressor 1): S474 down
- FNBP1 (formin binding protein 1): S296 down
- SMARCA4 (SWI/SNF related BAF chromatin remodeling complex subunit ATPase 4): S1417 down
- DSN1 (DSN1 component of MIS12 kinetochore complex): S58 down
- CHD4 (chromodomain helicase DNA binding protein 4): S1535 down
- TPM2 (tropomyosin 2): S283 down
- MACC1 (MET transcriptional regulator MACC1): S74 down
- TRIP12 (thyroid hormone receptor interactor 12): S267 down; S100 down
- CFL1 (cofilin 1): S3 down
- ERRFI1 (ERBB receptor feedback inhibitor 1): S251 down
- ZC3H13 (zinc finger CCCH-type containing 13): S1208 down
- RALGAPA1 (Ral GTPase activating protein catalytic subunit alpha 1): T754 down
- PDCD4 (programmed cell death 4): S457 down
- CLASP2 (cytoplasmic linker associated protein 2): S596 down
- DLG1 (discs large MAGUK scaffold protein 1): S619 down
- MFF (mitochondrial fission factor): S157 down
- CTNNA1 (catenin alpha 1): S641 down
- SCAF11 (SR-related CTD associated factor 11): S796 down
- MTCL1 (microtubule crosslinking factor 1): S263 down
- NSFL1C (NSFL1 cofactor): S140 down
- PHF8 (PHD finger protein 8): S880 down
- MKI67 (marker of proliferation Ki-67): S357 down
- GTF2F1 (general transcription factor IIF subunit 1): T389 down

Proteins with sites that go both ways (7):
- BAG3 (BAG cochaperone 3): S173 up; S264 down
- EIF4ENIF1 (eukaryotic translation initiation factor 4E nuclear import factor 1): S587 up; S577 down
- HDGFL2 (HDGF like 2): S454 down; S652 up
- LMNB1 (lamin B1): S391 up; S393 down
- PPP1R12A (protein phosphatase 1 regulatory subunit 12A): T696 down; S507 up
- SRRM1 (serine and arginine repetitive matrix 1): S874 down; S450 up
- SRRM2 (serine/arginine repetitive matrix 2): S1179 up; S924 down; S2702 up; T2289 down
